Organism: Homo sapiens
Source: Enrichr library LINCS L1000 Chem Pert
Set type: genes differentially expressed after treatment with a drug or compound
Resource: https://clue.io/

Up-regulated or higher (117):
ABR, ACOX1, ACTR1A, ADD3, AHCYL2, AIRIM, AKAP10, AKR1C2, AKR1C3, AMDHD2, ANGEL2, ANGPTL2, ANKRA2, AOX1, AP2B1, APBA1, APBB2, APOC1, APOE, AQP4, ARHGAP28, ARL4C, ARPP19, ATP6V1D, ATXN2L,
BNIP3, C11orf71, C2CD2L, C3orf36, C6orf120, CA12, CA4, CA5BP1, CACNA1D, CALD1, CAPN9, CCDC144A, CCKBR, CCNA1, CCND1, CD2BP2, CD33, CD4, CD80, CDKN2A, CHRDL1, CIB2, CLASP2, CLCN7, CLOCK,
CNOT3, COL18A1, COL1A1, COL6A3, COPZ2, CORO1A, CREG1, CRISP1, CTNNA1, CUL4B, DAG1, DDR1, DHRS12, DICER1, DNAH3, DNASE1L3, DOCK2, DTX2, EFNB3, ELP4, EMG1, ENOSF1, EXOC7, EXOG, FBXO24,
FOXC2, FRS2, FUT1, GADD45A, GNAI3, GOLGA1, GRK6, GTF2E2, HDAC6, HIC2, HSP90B1, HSPH1, HTR5A, IGFBP1, IGHM, ISOC1, KIF18B, KIT, LAMA3, MAP3K4, MELK, MTERF3, NABP2, NOTCH1, NPY,
OGFRL1, PAGR1, PLS1, PRCP, PROS1, PTK2B, SKIC2, TAF7L, TJP1, TMEM97, UBE2C, VWA7, WASHC3, ZNF451, ZNF586, ZNF83, ZNF91

Down-regulated or lower (42):
- CASP3 (caspase 3)
- PRR15L (proline rich 15 like)
- CENPM (centromere protein M)
- ARAP2 (ArfGAP with RhoGAP domain, ankyrin repeat and PH domain 2)
- ADSL (adenylosuccinate lyase)
- RPAP1 (RNA polymerase II associated protein 1)
- ERAP1 (endoplasmic reticulum aminopeptidase 1)
- P3H2 (prolyl 3-hydroxylase 2)
- METRN (meteorin, glial cell differentiation regulator)
- NUSAP1 (nucleolar and spindle associated protein 1)
- SH3BP5 (SH3 domain binding protein 5)
- JMJD6 (jumonji domain containing 6, arginine demethylase and lysine hydroxylase)
- CDKN1C (cyclin dependent kinase inhibitor 1C)
- IFNA2 (interferon alpha 2)
- KRT16 (keratin 16)
- DSP (desmoplakin)
- B3GALT1 (beta-1,3-galactosyltransferase 1)
- CGGBP1 (CGG triplet repeat binding protein 1)
- ELAVL1 (ELAV like RNA binding protein 1)
- ABHD6 (abhydrolase domain containing 6, acylglycerol lipase)
- HLA-DMA (major histocompatibility complex, class II, DM alpha)
- TMCO1 (transmembrane and coiled-coil domains 1)
- BAHCC1 (BAH domain and coiled-coil containing 1)
- DOCK6 (dedicator of cytokinesis 6)
- NTRK2 (neurotrophic receptor tyrosine kinase 2)
- PCM1 (pericentriolar material 1)
- DMAC2L (distal membrane arm assembly component 2 like)
- CHD3 (chromodomain helicase DNA binding protein 3)
- CDK5RAP3 (CDK5 regulatory subunit associated protein 3)
- ITFG2 (integrin alpha FG-GAP repeat containing 2)
- DNAJC4 (DnaJ heat shock protein family (Hsp40) member C4)
- ARHGAP32 (Rho GTPase activating protein 32)
- PUM2 (pumilio RNA binding family member 2)
- CASP10 (caspase 10)
- GABRP (gamma-aminobutyric acid type A receptor subunit pi)
- BMP6 (bone morphogenetic protein 6)
- CLDN7 (claudin 7)
- PDE4DIP (phosphodiesterase 4D interacting protein)
- ARHGAP25 (Rho GTPase activating protein 25)
- LPGAT1 (lysophosphatidylglycerol acyltransferase 1)
- ELK4 (ETS transcription factor ELK4)
- ARID4B (AT-rich interaction domain 4B)

Set: CPC002 PC3 6H-thm-i-94-10.0
